Organism: Homo sapiens
Source: CM4AI KOLF21J CRISPRi Gene Perturbation Atlas, Harmonizome

Up-regulated genes (264):
LIPK, DHRS9, C3orf80, BTN1A1, OR51B5, HLF, PARVB, NEUROD1, NPFFR1, CPLANE2, OLFML3, XAGE2, PLCB2, SLC10A6, PROZ, SPI1, KRT40, PRB1, WDFY4, PIGZ, TPP2, PIGO, P3H3, PIP5K1B, TEX22,
PDE7B, ADRB2, DMRTB1, SP1, NDST4, OR2A5, CHI3L2, KHDC3L, TRIM63, IBA57, SLFN11, HORMAD1, ANKRD33, SLC35A3, PRR15L, LOC124903372, FAM216B, TRIOBP, OR7D2, IMPG2, ERICH6B, DCXR, ODAD4, FGF7, PRODH2,
BANF2, NETO2, UQCRFS1, GMFG, DYNLT1, SQSTM1, GLTP, KLF16, CX3CR1, ARMH2, GATA3, TRMT10A, VWCE, RANBP3L, CDC40, MSANTD5, PGPEP1L, SAP25, KCNA7, ENDOU, ETV2, C1orf202, SLC17A6, ZC3H11B, PLCL1,
RIBC1, MAGIX, PTGS2, POLR1F, RBM46, PDZD9, MMP13, CMTM3, PLXNB3, M6PR, RNASE6, HSD11B1, RPH3AL, GIPR, INSL6, CXorf65, TMC8, MAB21L3, SLC28A2, PHF7, HLA-DOB, AP3D1, CCDC60, ARPP21, GBA3,
ITGA10, AADACL3, RNASE11, SLA, TCAIM, MYLK2, GPATCH8, NDUFS7, NOG, TCEA3, CD33, CCDC42, WFDC5, DLK2, PPIH, CCDC83, GDF9, MUCL3, ADRB1, HEATR9, OCM2, DPPA4, MICAL2, ELOA2, EIF2AK2,
TAF1L, MEI1, RAP2A, SMIM31, SPAG8, SMIM45, MPP4, GLYAT, PRR35, PCNA, NPIPA5, ZNF484, VAX2, ALOX5AP, DHH, CTSS, EGR1, HCRTR2, GHRH, KCNJ1, RPUSD4, UQCC3, TMEM276-ZFTRAF1, TOMM6, CEBPE,
FATE1, HMX3, C2orf15, RGS11, OR10A6, IRX1, ZDHHC18, ZAR1, HDC, QRSL1, APOBEC3G, SPATA31A3, HLX, SETBP1, ATP1B4, GPR149, MSMP, C3orf22, TREML4, MAB21L1, TNFRSF6B, NHERF2, TRIM58, SPAAR, ZNF615,
FGFBP1, NFAM1, MFSD11, TBC1D3I, ARL13A, SRSF11, TMEM213, ARR3, OR2J2, LRRC56, GPR135, TRADD, NXF2, MEIG1, COPB1, TRPV6, C11orf91, FAM151A, PLA2G4B, NPY2R, ANGPTL5, SPATA3, LRRC71, LOC107986837, CLDN4,
ANXA13, RTP3, ATP5MGL, SLC22A14, FOXA2, MSC, INTS1, ANXA1, TAS2R43, PCDH8, GREP1, NTN5, PRSS55, SPATA22, H2BW1, MEIKIN, FGF22, H2AC16, LRRC40, HTR5A, STPG1, BTN2A2, PCDHGA2, TEKT2, MZB1,
SIRPB1, ACSM3, POU4F1, RNF224, CXCR6, CELA2B, DDRGK1, TMPRSS11A, CKS2, PSMA8, OR56B4, SSTR5, LGALS7B, FBXO33, NR4A1, CRH, PLEK2, LCN12, CCL27, EYS, CDH17, NPAP1, C2orf66, COX20, GJD4,
ZNF493, RTL9, CIB3, SLC7A13, ERVFRD-1, H2AC15, HNF1A, PDCD1LG2, IL11, SERTAD2, CATSPER3, KANK3, ZNF362, ZBTB17

Silenced gene: ARMCX4
